# Cell-essential genes in SH-10-TC

Organism: Homo sapiens
Source: BioGRID ORCS
Library: Avana (CRISPRn, knockout, Cas9)
Format: Pool, negative selection
Genes scored: 17670
Analysis: CERES
Hit criterion: Score.2 (FDR) < 0.05
Study: Meyers RM (2017), PMID 29083409

To identify gene hits at an FDR < 0.05, ORCS estimated FDRs for the CERES Avana dataset using customized gold-standard positive and negative sets of genes. The custom positive set included genes essential in at least 90% of cell lines in both the CERES Avana dataset (PMID:29083409) and the 10 lines included in Bertomeu et al. (PMID:29038160). The custom negative set included genes essential in zero cell lines from one of the two datasets and in <=10% of the other dataset.

Hits (1681):
TBC1D3C, BUB3, EEF2, FAU, RAN, CHAF1B, SARS1, PSMB3, POLR2L, COPS6, SS18L2, ATP6V1B2, DDB1, PSMB6, CDC123, NCBP2, SRSF2, POLR3H, DDX49, PRELID1, EIF2S1, SF3B4, PSMD7, UTP4, POLR1C,
RPL37, CDC45, VCP, CCT4, PSMA3, PUF60, RPS6, THAP1, SNRNP200, RPS20, CCT3, LUC7L3, PCNA, CDC16, RACK1, VPS25, PSMA6, DHX37, SNRPF, ATP6V0C, ANKLE2, NCAPG, RRM2, WEE1, GINS2,
CHMP6, WDR82, COPB1, PSMA1, RNPC3, KPNB1, ZMAT2, RPL9, RPL23, PSMB5, SNRPD1, CDC23, YRDC, ETF1, MMS22L, AARS1, POLR2J, ESPL1, PAFAH1B1, ANAPC11, LRR1, NFS1, DYNLRB1, WDR43, DDX55,
RPL27, ORC6, GUK1, RFC3, SNRPB, SOD1, PSMB4, PSMC2, KIF11, XAB2, HNRNPK, CDK1, SF3B5, POLE2, YARS1, RPLP0, YARS2, NEDD1, MED11, SLC39A7, COPB2, DBR1, LSM2, MED30, INTS11,
FARSB, POLR3K, RUVBL1, RPP21, TBC1D3H, COPA, SMU1, RPL24, HNRNPC, CPSF4, PRPF19, PSMC3, TIMM10, CTCF, COPG1, RPS11, SNRPA1, TRMT112, PSMD4, CRCP, TARS1, POLR2B, RPS15A, PLK1, QARS1,
ALG2, SMG1, PRPF8, MCM5, HAUS1, RACGAP1, U2AF2, RPL18, PPWD1, YJU2, SF3A1, RPS3, CIAO3, EIF3CL, RSL24D1, CENPK, GEMIN5, POLR3A, EIF2B3, RPL4, DTYMK, UTP15, SF1, SMC2, ISCU,
PMPCA, AIRIM, POLR2A, POP5, TIMELESS, MYC, EXOSC8, TRNT1, NUP93, GINS1, UPF1, TSR1, NOL10, NUP43, DONSON, ATP2A2, ALDOA, TUBB, RPL10A, LTO1, PSMA5, CDC7, LONP1, OSGEP, RPL8,
RRM1, CDK7, SPC24, WDR74, CDC5L, GPN2, ATP6V1F, TXNL4A, RMP64, INTS6, ANAPC2, PSMD6, TUBGCP2, FBL, PCBP2, UBL5, POLR3B, TCP1, CHMP4B, DPAGT1, RBM8A, POLR2D, NDC80, DAD1, SNRPE,
EIF3I, RRP12, RFC2, RBM22, ATP6V1A, RPS24, SLC7A6OS, PSMG4, PCBP1, DTL, GTF2B, EIF1AD, NIP7, FCF1, TAF6, CIAO1, PCF11, PRC1, POLD3, MCM7, SNAPC5, BUD31, SF3A2, MAK16, PSMD3,
SFPQ, EIF3A, PFDN2, MTREX, NUDT21, TUT1, YKT6, XRCC6, PMF1, RPS29, DDX18, TAMM41, CLTC, CDC27, PABPN1, RAE1, POLR2E, PPA1, RPS18, NARS1, PSMA2, SNRNP25, SSRP1, DDX56, FMC1-LUC7L2,
RPS19, CDC20, RPS9, DUT, HSPA9, ZPR1, EIF3B, SNRPD2, RPL26, PHF5A, SUPV3L1, H3C15, SBDS, RPL17, PELP1, SNRNP70, HAUS6, RPA1, CNOT3, TRRAP, XRN2, HNRNPU, SRBD1, POLR2I, RPL11,
RNGTT, TBCB, ATP6V0B, MASTL, CSTF1, RBM25, GPN1, DHDDS, SBNO1, RAD21, PPP2R1A, CENPW, CDCA8, PTPA, DNAJC17, EIF4A1, TRAPPC1, CLNS1A, WDR18, SRSF7, PDCD11, PDRG1, XPO1, MAD2L2, NUP133,
SMC4, RPL12, HYOU1, DDX54, WDR75, LYRM4, PWP2, MTBP, LSM7, PSMA7, SUPT5H, RPP14, NOP58, PPP4C, NOP56, SUPT6H, PSMA4, SNAPC1, PSMD1, ELL, UTP20, NIFK, GTF2A2, BRF2, ARL2,
NEDD8, ARCN1, PSMC5, RCC1, ACTL6A, CHERP, BUD23, RPS25, VARS1, RPL13, SSU72, POLR2G, NOP10, PRPF31, POLR1A, CDC42, RPL14, SPOUT1, SAP30BP, H2BC11, INTS3, RPL36, DHX8, PELO, URB1,
TMED7, PSMD14, PPP1R2, PPP1R10, RPL6, ACTR2, TOP2A, SAE1, RSL1D1, SNUPN, H4C12, RPS28, NOL6, SCAP, WDR77, MED8, DCTN6, DCTN5, BIRC5, RPS14, SMG6, COPE, GINS3, SF3B3, DYNC1I2,
CCT2, VPS33A, NSF, NOL9, GMPPB, EXOSC6, NUTF2, RPAP1, XPO5, DYNC1H1, NOC3L, SNAPC2, GTF2H4, CLP1, DDX10, CPSF1, BMS1, SNAPC3, GTF3A, AURKB, AFG2B, DARS1, ACTR1A, WDR5, SMC3,
TRAPPC3, RPS13, ECT2, PRPF38A, SHQ1, WDR12, PAK1IP1, TRAPPC4, NUF2, SRSF11, ALG11, COPS3, TBCC, VHL, CSNK2B, MIS18A, DDX41, DHPS, ZNHIT2, TTI2, POLE, CFAP298, NUP88, RPA3, POLR2C,
TPR, DHX33, LSM8, HNRNPM, EIF3M, RPP40, SNRNP35, WDR1, RPL32, NUS1, UBTF, METTL16, H2BC13, RPL23A, TAF8, ECD, PSMC6, DMAP1, NACA, ELOB, TXN, ATP6V1G1, IARS1, TAF5, RPL27A,
CHMP5, CDT1, PRPF3, HNRNPH1, SEC61A1, NOP2, PRMT1, MARS1, CCDC86, U2AF1, ARMC7, RPLP2, NSMCE3, SF3B1, RPL7, HSPE1, PPP1R12A, FAM86B1, RRS1, DNM2, POLA2, CDC6, TPX2, AURKA, TANGO6,
SMN2, SYS1, FEN1, TFRC, FNTB, TOP3A, SDE2, EIF3G, RPS16, RPS8, NSA2, RPL5, CCNA2, KANSL3, TMEM258, IFITM3, THOC7, NAA15, SF3B2, MCM2, TARDBP, NELFB, WDR7, RCL1, RPS12,
RUVBL2, HARS1, PSMG3, INTS9, SRSF1, CMTR1, EIF4E, CENPN, RABGGTB, EWSR1, HAUS5, SEC13, RPA2, BUB1B, KRR1, ZMAT5, SUGP1, RPSA, MNAT1, RPS2, UBE2N, CARS1, RNF168, RPL18A, FXN,
TAF1C, RRP15, KARS1, ELP1, CKAP5, TRAPPC5, NAA50, GGPS1, TBL3, HEATR1, NVL, TICAM2, RBBP8, PPP1R8, CDCA5, PRPF6, EIF3D, UBR4, NHLRC2, SCFD1, RPS15, IPO11, PGD, EIF3E, MRPL57,
WNK1, RPL3, PSMD11, KIF23, RPL37A, HAUS8, MRPL4, CHMP2A, CHD4, CENATAC, SNRPG, LETM1, MSTO1, IMP4, BCLAF1, KIF18A, RNF4, DPH3, ZNG1B, TUBGCP3, ILF2, DDX47, PPP6C, RAD51D, ILF3,
MED17, PTPN23, RPL7A, GNL2, RPN1, DDX42, CHAF1A, BRIX1, CDK9, PDCD2, SRP14, COPS5, EXOSC4, KIN, EMC3, RBM39, NRDE2, ATP1A1, INTS7, ELP5, SGO1, TAF7, CENPT, DOHH, SART3,
NDOR1, MVK, VIRMA, HDAC3, SPC25, NELFA, SRSF3, GRPEL1, EPRS1, IPO13, PPAN, DERL2, SOD2, GNB1L, EBNA1BP2, CSE1L, NUP85, ERH, KAT8, PRPF38B, SNIP1, PAM16, PRIM1, RPS3A, RABGGTA,
BYSL, SYMPK, H3C13, CHEK1, USP36, GTPBP4, EXOSC5, HSPA5, DDX23, MMS19, PI4KA, KRI1, UFD1, TICRR, DNAJC9, RPS17, MARS2, USP5, VMA22, NUP205, SYF2, ARF4, RGPD6, RAD9A, RPAIN,
NOC4L, CIAPIN1, SRSF10, GSPT1, SNU13, MRTO4, PKM, CWC22, FOXD4, CAPZB, VPS13D, RPL31, PLA2G10, RPS27A, COG3, EXOSC10, CIAO2B, UBE2M, TOMM22, TRIAP1, MRPS23, DDX51, TUBA1C, RRN3, MFAP1,
ELP3, LSG1, EIF2B1, DNAAF10, RPL19, CACTIN, MED6, WBP11, ESF1, UBE2I, POLD1, KRAS, CDC73, CRNKL1, LSM4, SNRNP27, LST1, TINF2, EIF2B2, RPL35, ANAPC13, CINP, SMARCB1, PCID2, RBBP4,
TRAPPC11, CDC40, TLN1, GARS1, CNOT1, PAXBP1, MIS18BP1, ATP5F1D, ELAC2, METTL3, ARIH1, GTF2E1, DYNLL1, METTL1, POLR3E, SNRPC, EXOSC2, WDR55, PSMB2, AFG3L2, CPSF2, STIL, PSMD13, UBA2, DHX15,
ISY1, MRPL21, DDX11, ZBTB11, LSM3, SETD1A, PABPC1, NOB1, MAU2, SUMO2, DNAJA3, NOP16, AP2S1, KTI12, RTCB, SRP54, FIP1L1, EEF1A1, CENPA, SLU7, POLR3F, RPN2, SRSF6, RARS2, SMG5,
ZBTB35, ABCF1, METTL14, SASS6, UFM1, NCAPD3, EIF5, SFSWAP, BRD4, TTI1, NMT1, TOMM40, NBAS, PGAM1, GINS4, PFDN6, ELP6, CPSF3, MPHOSPH10, PMPCB, CCDC59, GTF2E2, ENO1, IARS2, IMP3,
TRAIP, UTP3, RIOK1, GPS1, TBCA, IK, POLR1E, CTDP1, RBAK-RBAKDN, MED26, SART1, ALG14, NAPA, EEF1G, ST20-MTHFS, ANAPC4, RBBP5, PLK4, ADSL, EIF4A3, UBE2D3, GEMIN6, FDXR, NPLOC4, CTU2,
H1-4, ZNF574, RPS23, GAPDH, ACTR6, DCTN3, HMGCS1, SACM1L, THOC5, LRPPRC, THOC1, SLC7A5, TNPO3, MDN1, SON, NUP107, EFTUD2, DDX24, PSMD12, CCT5, TUBG1, EIF3H, RPL15, DPH6, NCBP1,
EEF1B2, PHB1, POLR1B, MEPCE, PPIL1, ATP5MF, NCAPG2, MED4, EIF5A, SEPSECS, TRPM7, ANAPC5, NOTCH2NLA, POLR3C, SKP2, INTS15, EMC1, CDIPT, INTS5, CTPS1, PSMD2, OSTC, ZNHIT3, CDAN1, RBM15,
THOC3, CUL2, WDR73, SEM1, H2BC18, GTF2A1, COPS8, COPS4, NLE1, BORA, ROMO1, WDHD1, POLR2F, TRAPPC8, CCNB1, HMGCR, CCNH, RBM28, AHCY, TSC22D2, RNMT, EXOSC3, AHCTF1, NUP153, MRPL49,
TONSL, TUBGCP5, KANSL2, MCM4, SNRPD3, INCENP, EIF2B5, HSPD1, PCYT1A, ESS2, OIP5, AK6, CMPK1, CCNK, DCLRE1B, NAT10, DDX21, AP2M1, CPSF6, EXOSC1, COASY, HARS2, ZC3H18, FERMT2, POLR1H,
NUDC, RNF8, ANKRD20A2P, MOCS3, POLD2, GSTT2B, PRKRA, HSD17B12, BCAR1, TOPBP1, NRBP1, WARS1, NPIPA1, SRFBP1, RIOK2, SENP6, AMD1, RPS7, CHMP7, USP8, NMD3, PDAP1, SYVN1, SRCAP, MTOR,
TMA16, SPCS3, IPO7, HAUS4, SRP72, SMNDC1, MBTPS1, USP7, PTCD3, TPT1, RFC5, CDC37, CDK2, SF3A3, INTS4, ANAPC1, SEH1L, YJU2B, SNW1, NOP9, RPTOR, VPS51, SDHD, COX7C, CHMP1A,
EMC7, HSD11B1L, CRKL, ALG1, ACTR10, DSN1, MED28, PPP1R15B, H2BC4, CCND1, WDR3, ABCE1, NHP2, VPS41, UTP18, AQR, COPZ1, SLC35B1, RBM14, EIF4B, RBM19, CEBPZ, HYPK, TIMM44, DDOST,
TTC1, EIF6, NSMCE1, STRAP, NOLC1, PGS1, RPP30, RPLP1, ATR, ATL2, TAPT1, SETD5, DHFR, GOLGA8K, EIF1, RAD17, KRABD5, RBMXL1, LAMTOR2, SCD, PNPT1, OR4F4, ZBTB7A, MRPL53, LENG8,
MRPS34, ARPC3, OTOP1, KATNB1, ARGLU1, NAA25, PTK2, CHTF8, VPS35, BANF1, TOMM20, PES1, GPX4, RNPS1, CDK11A, H2AC8, NOL12, RPE, CHCHD4, BOP1, RPS5, MRPS24, WDR46, MANF, NUBP2,
TTC27, CDC26, GPI, INTS1, HEMK2, MGAT1, CCT6A, U2SURP, YEATS4, NAPG, MRPS5, VPS18, RMND5A, ZNF830, NCAPD2, RBM48, STX5, CFLAR, GTF2F2, MST1, YPEL5, CCT8, NPAT, PAF1, ABHD11,
EXOSC7, SUPT16H, PRRC2A, PFDN1, PKMYT1, SNF8, STON1-GTF2A1L, MVD, GBF1, HOXC10, MAT2A, ZNG1C, USPL1, VMA12, MRPS18B, RANGAP1, ACTR8, GTF3C6, SAP18, ACTR5, GRWD1, FTSJ3, RBM17, DENR, PPIL4,
ADAT2, ZNF676, BANP, TSEN54, TUSC2, CHORDC1, PSTK, MCM3AP, SEPHS2, EP400, DHODH, RPS27, PXN, PRPF40A, AARS2, WDR25, GNL3, EEFSEC, NOL8, UBA5, NAE1, NUP62, NUP54, NOC2L, TERF2,
CNIH4, HNRNPL, POLR2K, COX17, HLA-C, MED18, GLE1, MLST8, ITGB5, NDUFB6, COG4, HSP90B1, UQCRC2, LAMTOR4, RFT1, NUDT4, YAE1, RPL41, CXXC1, TREML2, NCKAP1, ACTB, FAM25G, H2AX, MRPS12,
POLR2H, KRT86, RPL38, GOLGA6L1, KLC2, COX5A, SIN3A, EXOC2, UMPS, EIF2S2, PHAX, RPAP2, PRELID3B, AAMP, CMIP, MRPL10, GOSR2, MRPL27, SRRM1, CWF19L2, NDUFAB1, ALG12, POP7, RPAP3, PLRG1,
SPRING1, URI1, PFN1, UBA3, H3C7, GEMIN4, ANAPC15, NDE1, COG2, TFAM, DBF4, DDX27, COX15, PIK3C3, RTRAF, FBXO5, IPO9, BRD2, LTV1, ZNF492, SNRNP40, UBAP1, GAR1, PDCD6IP, CEP131,
MTPAP, TUBGCP4, ICE1, RANBP2, PWP1, GPN3, KCTD10, UTP25, EIF2B4, DDX59, ATRIP, UBE3D, XRCC3, MRPS2, FARS2, NOP14, DNAJA1, FAF2, DIS3, PREB, ZFC3H1, MZT1, INTS13, PAGR1, UPF2,
MAD2L1, UBIAD1, C19orf53, KRTAP4-2, PABIR1, SREBF1, TIPIN, RPS21, GGNBP2, GPHRA, LCE1C, PPP2CA, KDM8, SRP19, UNC50, CYB5B, ZC3H8, TUBB8, SRSF9, TUBA1B, TELO2, SDAD1, IFITM2, CYB5R4, PCED1B,
POLR3D, WDR26, BDP1, CHCHD2, STIMATE-MUSTN1, ANLN, CUL1, RUMY2, SPATA31A6, NXF1, WDTC1, THAP12, GLI1, RPF2, NBPF11, UROD, ACOT12, XRCC5, AGTR1, HMGA1, COPS2, TKT, RAD51, SLC1A5, RAC1,
SLC39A10, ATP5F1E, RRP1, TGS1, SETD2, TSG101, WDR24, PPRC1, H2AC4, HSPA1B, AQP7, NPB, TIMM23, H3-5, LINC03124, PFDN5, GGTLC2, ZNF407, TTK, ERCC2, DHX9, SLC25A10, COX5B, ANKRD11, METAP2,
GATAD2A, ZFP36L1, TIMM29, CSTF3, WTAP, MRPL9, GMPS, CCDC144NL, TROAP, INTS14, TBCD, SKP1, PIK3R4, RBM42, DCTN2, EIF3F, ICE2, CFAP20, PPP1R11, COQ5, MSL1, ARF1, DDN, BARD1, PALM2AKAP2,
ATF4, C19orf25, WDR33, ATP6V1H, SEC63, PTBP1, MRPL39, ISCA2, EPN3, TUBGCP6, PRPF4, MCM3, CYCS, H2BC14, ZNF253, NOL7, KAT5, DPH1, PAICS, AFG2A, ALYREF, H2AC20, RPL7L1, NCAPH2, ARPC4,
PPAT, TARS2, ZNF511, MRPL38, KRT8, SPDYE2, RPF1, ZNF207, GTF3C5, COX11, DHX36, TTF2, MRPS11, RAB18, TRA2B, DCPS, MRPL1, USP10, MTRNR2L8, NDC1, NFKBIE, SMARCA4, MRPL18, BRK1, CLK2,
SRP68, PPIL2, GET3, SRF, ISG20L2, NUP155, ARL4D, PYM1, RTTN, MRPL54, MRPL16, SPCS2, TMED2, LSM6, ATP6V1C1, SETDB1, TEPSIN, DIMT1, MAD2L1BP, PI4KB, YEATS2, TFB2M, MRPS21, ATP6V1E1, USP19,
H2BC6, NHLRC1, VPS28, SLC35B2, PPA2, MRPL19, HINFP, ZNF816-ZNF321P, NUP98, UTP11, BRAT1, EARS2, GABPB1, PDCD5, WAC, MRPS16, CCDC174, CAPS, TP53RK, NUP214, MRPL41, SNAP23, LARS1, URB2, RNF40,
TCOF1, WDR4, DNTTIP2, ASS1, SUDS3, PSMB7, TSEN34, TAPBP, PNN, EEF2KMT, DDX39B, PSMC1, CUL3, KMT2D, H3C8, HES7, UFL1, RBM33, SARS2, H2AC13, NDUFS5, PPP1R7, H3C1, ARMC5, RIC1,
CENPH, GEMIN7, GLRX3, DNM1L, DR1, TMCO6, PSMB1, H3C10, DOCK7, RTN2, CDH2, GLRX5, PEX6, SDF2L1, RPRD1B, TIMM22, AHNAK, AK4, UBE2L3, NRF1, MYBBP1A, GTF3C2, UNC119B, RREB1, RMI1,
ZCRB1, OLFML3, MRPL36, SETX, DHX16, NAF1, PGP, CPNE5, SP1, PPY, ALG1L1P, BCL2L1, MRPL34, FLII, ZNF254, TEAD3, MRPS27, TSPYL5, INTS2, MRPS18A, GMNN, NELFCD, TEN1, EFL1, CELA1,
DDA1, TESK1, ZNF236, ASF1A, SURF6, ACSL3, TMEM201, DNLZ, RTF1, GET1, MKRN1, TPI1, GTF2H2C, RINT1, DNAAF5, DICER1, UBR5, C6orf15, EFHC1, EML2-AS1, WBP1, CTNNBL1, GPR61, SERBP1, KRTAP5-7,
SMARCE1, PIK3CA, DNAJC8, AHCYL1, VARS2, CNIH1, USF2, STX18, KIF22, YTHDC1, CLSPN, SLC25A27, NCAPH, FOXD4L6, EIF4G2, SEC61G, ZFP57, UBC, OR11H1, EIF4G1, RPL17-C18orf32, PTPMT1, EFR3A, TULP1, H2BC5,
WDR70, TRIM49C, OSBP, URM1, RRAGA, BRF1, SRPRA, KDM2A, H4C1, SLC25A3, MRPL12, BAP1, MRPL24, DHX29, UTP23, ZNF284, UQCRH, DNAJC11, BTBD9, ABRAXAS1, BHLHE41, AKIRIN2, ZNF217, CACNB3, DPF2,
ZNF785, SSBP3, SKA3, NRN1, POP4, PIGO, PMVK, SYNPO2L, ABCC6, MRPL35, PPP1CA, VPS4A, LPCAT3, RHOF, USP34, FBXO36, FDX1, OR2T29, MAGOH, RELA, ARF3, COPS9, TNS2, ASF1B, ORC1,
TFIP11, CLASRP, HAUS3, ARHGAP11B, POP1, UBE2G2, SSBP1, PCDHB15, NUCLEOLIN, CIAO2A, TOE1, RPL34, IMPDH2, TUBE1, MRPS7, VEZT, TENT4B, HJURP, COMMD8, NAA35, MT1H, NXT1, TSEN2, USP39, UQCC2,
XRCC2, STUB1, SARNP, THG1L, SRRT, PTCD1, PSMC4, SF3B6, EDC4, CFAP77, ACTR3, BUD13, C1QTNF4, AASDHPPT, OR2T5, GNG3, PDCD6, EMC4, TMEM178B, SEC62, LSM11, FARSA, UBE4B, MSRB1, KIF14,
BRCA1, MRPL43, MRPL2, MDC1, UQCRFS1, ATP13A1, WDR83OS, PHF12, ZNF425, KCNK4, NDUFA6, CTR9, OST4, MED22, H2BC15, ELOA3BP, MIS12, DPH2, FRG2, HNRNPCL1, MOK, MYH9, MRPL33, E4F1, UGP2,
MZT2A, TWNK, BLTP3A, EPOP, CCAR1, RBBP6, PCNX3, MIOS, NISCH, RANBP1, DDX1, PMM2, POC1A, RPIA, GPAT2, RNASEH2A, BUB1, BRPF1, DUSP3, ITGA4, POLR1F, ARF6, TMX2, GEMIN2, TSFM,
ALX1, PFAS, PPP1CB, C1D, TRMT5, POLQ

Cells: SH-10-TC (Gastric Adenocarcinoma Cell Line)
Setup: Timecourse, 21 Days
Phenotype: cell proliferation
